Dlx1 Making Interneurons Bulb GSE121214 1
Mus musculus, Enrichr library RNAseq Automatic GEO Signatures Mouse

Study: GSE121214
Set type: genes differentially expressed between conditions of a GEO RNA-seq study

Up-regulated or higher (250):
Pcdh19, Ncald, Rgs8, Tgif2, Flnc, Pou2f2, Cdh7, Cygb, Syt13, Lancl3, Cacna2d1, Scml4, Ndst3, Tns3, Gli2, Pak3, Apoe, Itga6, Nfia, Peg10, Insm1, Sox3, Nkain3, Otx2, Msi2,
Tox3, Efhd2, Sox6, Fli1, Lkaaear1, Ltbp3, Nhlh1, St8sia4, Cecr2, F10, Mmp14, Ephb2, Patj, Kctd12, Fzd8, Sox5, Rasal2, Ern1, Pxylp1, Tmem108, Tacr1, Apcdd1, Adgrl3, Igsf21, Prok2,
Nr4a2, Pou2f1, Bmper, Nrarp, Hdac9, Ebf3, Ahcy, Plpp3, Pdzrn3, Mfng, Ccdc136, Msh5, Slc27a1, Mapkapk2, Hap1, Ptx3, Igsf8, Sall3, BC024139, Rtl5, Ttyh1, Kif21a, Vstm2b, B3galt2, Ppm1e,
Pcdh18, Lmo1, Btg2, Lmx1b, Cntnap4, Shisa6, Lhx2, Celf4, Otp, Metap1d, Sox1, Wscd1, Eepd1, Tfap2b, Ptprt, Prox1, Tmem178, Tiparp, Robo3, Tmcc3, Sox9, Npy, Slc35f1, Nxph4, Adamts18,
Pid1, Slc16a14, Dll3, Lhx9, Amotl2, Zgrf1, Inppl1, Gpc4, Prss30, Cdc42se2, Ube2ql1, Gadd45g, Fat4, Zbtb18, Ltbp4, Nr2e1, Marchf1, Nr2f1, Pax7, Adgrv1, Plekha6, Npnt, Setbp1, Rreb1, Wdr6,
Frmpd3, Dusp4, Nfib, Slit1, Tle1, Veph1, Nfix, Dner, Jag1, Nrp2, Neurod1, Dll1, Gm4366, Abca1, Lrp4, Wnt7b, Chrna4, Klhl35, Sema6d, Shd, Lima1, Nrp1, Satb1, Dyrk3, Clstn2,
Nek7, Zfp423, Btbd17, Cntn2, Chd7, Kcnip3, Egfr, Fbxw8, Dlgap3, Sertm1, Gsx2, Jun, Ednrb, Met, Serinc5, Appl2, Notch1, Enc1, Glyctk, Zbtb20, Ccdc7a, Zhx2, Sema3e, Spsb4, Auts2,
Cep78, Cbfa2t2, Myo10, Dab1, Socs2, Tox, Pde5a, Crb1, St18, Btrc, Prag1, Pip5k1b, Jmjd1c, Abcd2, Trak1, GM17420, Hes6, Kcnh7, Ampd3, Tcf4, Adgrl2, Unc5c, Ascl1, Cited2, Irs4,
Igdcc4, Zmiz1, RP24-96N12.4, Fstl5, Atp1b2, Tjp2, Pou3f3, Adgrg1, Cplx2, Sox21, Slc25a5, Baz2b, Zeb1, Fam171b, Dlk1, Prdm16, Atosa, Hes5, Lef1, Dennd2a, Tal2, Hemk1, Sytl5, Esrrg, Rhbdl3,
Mfge8, Ntng2, Mycl, Fbxw7, Enox2, Hrh3, Cnpy1, St8sia1, Gsx1, Edar, Nt5dc3, Myo1b, Fst, Pla2g6, Id2, Mdga1, Peli2, Ptprz1, Sst, Inhbb, Unc5a, Tcf12, Notch2, Vangl1, Khdrbs3

Down-regulated or lower (250):
Abr, Abracl, Actr3-ps, Adarb2, Adora1, Adora2a, Ahcyl, AI593442, Akap5, Aldh1a3, Ano3, Apbb2, Arl4d, Arpp21, Arrdc4, Arx, Asns, Bach2, Bcl11a, Bcl11b, Begain, Brinp1, Brs3, Bzw2, Ca11,
Cacna1c, Cacna1e, Cacna1h, Cacna2d3, Caln1, Camk2a, Camkk2, Camkv, Camsap3, Ccdc88a, Cdh8, Chd3, Chrm1, Chst15, Clmp, Cnr1, Cntn5, Cntnap2, Cntnap3, Cobl, Col4a4, Coro2a, Cpne8, Crabp1, Cux2,
Cxcr4, Dcbld2, Dclk3, Dgkk, Dipk2a, Dlg2, Dlx1, Dlx2, Dlx5, Dlx6, Dpf1, Drp2, Drd1, Drd2, Dtx3l, Ebf1, Ece1, Eef1g, Elapor1, Elmo1, Elmod1, Enox1, Epb41l3, Epha8, Ephb1,
Erbb4, Etv1, Fam20c, Fam222a, Fgd5, Flrt2, Fosl2, Foxo1, Foxp1, Foxp2, Frmd4a, Frmd6, Fut9, Gad1, Gad2, Gas7, Gm13889, Gm15501, Gnal, Gnb4, Gng7, Gpr88, Grik3, Grm5, Gucy1a1,
Gucy1b1, Hs6st2, Hspa12a, Htr1b, Ikzf1, Inhba, Islr2, Jph4, Kcna6, Kcnh1, Kirrel1, Kirrel3, Kitl, Klhl13, Klhl29, Ksr1, L1cam, Lingo3, Lmo3, Lmo4, Maf, Map3k1, Med12l, Mef2c, Mef2d,
Meis1, Meis2, Mgat5, Pfn2, Mpped1, Mpped2, Mrtfb, Myo3b, Nans, Nav1, Nav3, Ncoa1, Ncs1, Neb, Nedd9, Neto1, Nexn, Ngef, Myc, Nol4l, Nradd, Nrip1, Nrxn3, Ntrk3, Nudt4,
Otof, P2ry1, Pcdh17, Pde10a, Pde2a, Pde4dip, Pde7b, Pfkp, Phactr1, Pip4k2a, Plcl1, Plekhh2, Plk2, Plppr4, Plxnd1, Pou3f1, Pou3f4, Ppp1r16b, Ppp1r1b, Ppp3ca, Prkca, Prkcd, Ptgfrn, Ptprm, Rab11fip4,
Rapgef5, Raph1, Rara, Rarb, Rasgef1b, Rasl10b, Rbfox1, Rbp1, Reln, Rgs17, Rimkla, Robo2, Ror2, Runx1t1, Rxrg, Samd8, Scn9a, Scrn1, Scube1, Sema7a, Septin6, Sertad4, Sh3bp4, Shroom2, Shtn1,
Slc18a2, Slc32a1, Slc35d3, Slco3a1, Slco5a1, Slitrk5, Slk, Sorl1, Sowaha, Sox8, Spata13, Srgap1, Srgap2, St6galnac5, St8sia2, Stac2, Stk32b, Stk32c, Stra6, Strip2, Sulf2, Sult4a1, Syt4, Syt6, Tac1,
Tenm2, Tenm3, Tenm4, Tgfa, Tiam2, Tmem123, Tmem158, Tmem47, Tmtc2, Tpgs2, Trank1, Trpc7, Tspan9, Tunar, Unc13a, Vax1, Vstm2a, Vstm2l, Wls, Wnt11, Xpr1, Ydjc, Zfp503, Zfp521, Zswim6
